SMYD1
Homo sapiens, Harmonizome dataset LINCS L1000 CMAP CRISPR Knockout Consensus Signatures

SET and MYND domain containing 1.  (NCBI Entrez Gene Database, 150572)

Link: https://ncbi.nlm.nih.gov/gene/150572
Set type: gene perturbation
Association: gene-gene associations by differential expression of gene A following perturbation of gene B
Measurement: gene expression by L1000 assay

Increased expression (249):
USP7, S100P, GAPDH, FABP4, CCL20, GLOD4, FABP5, IKBKE, LGALS13, RGCC, AQP3, FXYD3, MUC5B, GOLT1B, CSTA, MT1X, MMP12, BIRC3, RGS10, KRT23, DNMT3A, ADH1B, F2RL1, GPX2, TIMP3,
CFD, S100A2, SERPINB5, ISG20, PI3, KRT15, CLCA4, KRT20, FGG, CXCL5, HIGD2A, KCNN4, CYP4B1, CD59, RELB, CAMK2N1, CHPT1, FXYD5, S100A9, HSD11B2, ATP1A1, RARRES2, SLPI, LCK, KRT81,
HPGD, ADORA2B, PYCARD, RSL1D1, CIB1, TGFBR2, LAMB3, COCH, CRK, LTB, POLDIP2, S100B, KRT14, PTGES, TOX3, MT1G, EFEMP1, CSTB, ETHE1, NELL2, TIMM9, CD52, EMP1, MYO1B, TAGLN,
CYB5A, UXT, SERPINF1, GPRC5A, TSPAN1, CLDN8, CARMIL1, C1S, TSPAN8, FGB, RARRES1, MRPS16, CAV1, NEDD9, CALML5, NUPR1, ALCAM, CEACAM6, UGT2B17, LITAF, S100A7, HSPA2, FOXO1, IL7R, CMAHP,
HK2, CTSH, RGS13, ROBO1, ANG, AKR1B10, LY96, SCEL, SPRR1B, UBE2E3, MT1HL1, KRT6A, EFNA1, TMEM45A, AGR2, CCN2, OPN3, GREM1, FN1, MYBPC1, PHLDA1, SLC6A14, LEF1, LRIF1, PKP2,
PSCA, S100A14, GAS2, CAV2, RFTN1, MTUS1, CST6, GCNT3, CST1, ITGA6, STAP2, LY6D, SOD2, RELN, S100A8, HSPH1, BCAT1, SNHG32, IL1R2, LRRC1, MARCO, FABP1, SPTBN1, NRN1, CD27,
BTG1, BCL2A1, C3, SSR3, TFF3, MED6, SRD5A1, CXCL8, SLC39A14, MT1H, ADGRG2, EIF2S3, ALDH1A3, MT1E, CEBPB, DIPK1A, ELOVL4, EMP2, ADH1C, MALL, ELF1, MS4A1, CYTL1, MT1M, HSD17B2,
HSPE1, GMDS, COX7A1, CEACAM7, NQO1, FGA, DHRS3, ARL14, ANXA2P2, CRYBG1, ACTG2, GLTP, CTTN, LBH, KRT13, MSMB, MPC1, ATP5MJ, LINC00623, NIP7, SPINK5, PHF11, ZNF277, SLC26A3, TMPRSS2,
CDC42SE1, PITX3, KRT10, MREG, CR2, SCGB1A1, EIF3K, IFNGR1, PLA2G10, HSPB1, CLCA2, MS4A12, COX6B1, MARCKS, YBX3, TRIM14, HSD17B6, GPA33, H2BC5, POU2AF1, MAGEA3, F3, LGALS4, KLF5, STATH,
ABCC3, MAPKAPK5-AS1, S100A10, BMAL2, SERPINB3, ACKR1, POSTN, TRIM16, CD9, GLUL, ABCG1, PLA2G2A, ACTA2, CHI3L1, RPL36, TMOD3, TP53TG1, SLC39A8, CCL14, MAOA, MRPL18, GNG5, KRT17, MEP1A

Decreased expression (250):
MAP7, PTK2, AKR7A2, PROM1, GNAS, ESR1, PRUNE2, CDC20, SNAP25, CADM1, GUCY1A1, ADAMTS1, KCNJ16, TM9SF3, RGS5, SPINK2, LDOC1, AKR7A3, TIMM22, CTBP2, CASP10, TLE4, GSTM3, SNCA, ZBTB20,
SERPINI1, MN1, VTCN1, LAMP5, ZSCAN18, BASP1, SERPINA1, LRRC17, SIRT3, SPON1, GALNT11, PDZK1IP1, PTPRD, STUB1, SLC25A14, DACH1, EIF4G3, AKR1C3, ABCC5, MAMLD1, COL4A5, LRP2, IL13RA2, VNN1, KPNA2,
ERBB4, CLU, OLFM4, TPBG, HMGN3, MYOF, ASRGL1, KANK2, APLP2, FTO, PLAAT3, BEX1, PDGFC, HMGB2, BLNK, PTN, MARCHF8, SFRP1, C2CD5, PCSK1, NID2, SC5D, SPINT2, PFKFB3, TUBB6,
LY6E, GRIA2, H2AX, CENPU, ADCY1, P4HTM, AGRN, DDAH1, DAB2, TNK2, RBPMS, SCGB1D2, SKP2, NANOG, IGFBP5, DPYSL3, BBX, QPCT, SLC17A3, ARHGAP29, EFHD1, IRX5, IFIT1, CX3CR1, ADD3,
SVIL, GMPR, ABCA2, MCM6, TRMT5, RHOB, PKD2, TSPAN13, ID4, PCSK1N, FASN, LAPTM4B, LGR4, PTP4A3, SLC37A4, GAS1, NRGN, KIF13B, GOLGA8H, WT1, OAT, SUSD4, FGFR3, SYNE1, MAN1A2,
SIDT2, MSLN, CPE, RBBP8, DAPK1, CBS, HLTF, ELN, PARP8, ANKMY2, REEP1, LIN28A, LPCAT1, GZMB, CIT, TUBG1, PAIP2B, TRPS1, TMOD1, WLS, FEN1, ARHGAP33, PDE10A, INTS1, CXCL10,
MEIS2, GOLM1, KIF1B, SERPINA6, ADGRA3, PRDX2, NOTCH2NLA, EDNRA, NKX2-2, IDE, JUND, NFASC, USP32P2, FRY, CPB1, CTSK, SMARCA2, LGALS1, FMO1, KIF20A, SELENOP, FARP1, SMYD3, HELLS, NCAPG2,
CGA, KCNQ2, PLCB3, RHOBTB3, EFR3A, SIK1, CELSR2, RGS7, HMGN2, SCN3A, GUCY1B1, NF2, FAM30A, ZDHHC14, GRAMD1B, RERE, MYRF, MDC1, TBC1D16, RNF130, RXRA, CCNF, CBX3, CC2D2B, CHEK2,
NFE2, BMP2, RCAN2, FAM234B, CEP15, CUEDC1, ZNF423, PPP1R1A, HNRNPA2B1, EFNB2, SLC7A8, ST18, SNHG14, PTGIS, COL4A6, CA11, PFKM, USP48, SOX17, TROAP, ARHGAP19, PFKL, ANGPTL2, SNX10, ANP32E,
LRP8, SPATA20, IARS2, TOB1, LMO2, WFS1, PKM, GET3, SLF2, SRC, NES, SHTN1, BEGAIN, PDZK1, FAM110B, PLXNB2, PELI2, OGDHL, AKAP10, ZBTB18, ZNF512B, IFI35, ZDHHC6, TRIP6, FST
